# Niclosamide (olamine)_NCI-H1792

Organism: Homo sapiens
Source: Harmonizome dataset Tahoe Therapeutics Tahoe 100M Perturbation Atlas
Set type: drug perturbation
Association: gene-drug perturbation associations by differential expression of gene following drug perturbation
Measurement: gene expression by RNA-seq

Niclosamide (olamine) perturbation in NCI-H1792 cell line (Tahoe Therapeutics)

Increased expression (100):
- GRB10 (growth factor receptor bound protein 10)
- FNDC3B (fibronectin type III domain containing 3B)
- ITPR1 (inositol 1,4,5-trisphosphate receptor type 1)
- SOD2 (superoxide dismutase 2)
- SDK1 (sidekick cell adhesion molecule 1)
- TRIO (trio Rho guanine nucleotide exchange factor)
- FTH1 (ferritin heavy chain 1)
- USP34 (ubiquitin specific peptidase 34)
- RICTOR (RPTOR independent companion of MTOR complex 2)
- CDH13 (cadherin 13)
- UBR5 (ubiquitin protein ligase E3 component n-recognin 5)
- IGFBP3 (insulin like growth factor binding protein 3)
- PSD3 (pleckstrin and Sec7 domain containing 3)
- AGAP1 (ArfGAP with GTPase domain, ankyrin repeat and PH domain 1)
- FN1 (fibronectin 1)
- CAMK1D (calcium/calmodulin dependent protein kinase ID)
- KDM2A (lysine demethylase 2A)
- GOLGA4 (golgin A4)
- PDE4D (phosphodiesterase 4D)
- NAV2 (neuron navigator 2)
- GPC6 (glypican 6)
- UBA6 (ubiquitin like modifier activating enzyme 6)
- FAM13A (family with sequence similarity 13 member A)
- AKAP12 (A-kinase anchoring protein 12)
- HMGA2 (high mobility group AT-hook 2)
- MEF2A (myocyte enhancer factor 2A)
- RAI14 (retinoic acid induced 14)
- ABCA1 (ATP binding cassette subfamily A member 1)
- KCNMA1 (potassium calcium-activated channel subfamily M alpha 1)
- DSCAM (DS cell adhesion molecule)
- AKAP13 (A-kinase anchoring protein 13)
- EEF2 (eukaryotic translation elongation factor 2)
- HELZ (helicase with zinc finger)
- KMT2C (lysine methyltransferase 2C)
- ITCH (itchy E3 ubiquitin protein ligase)
- RBM39 (RNA binding motif protein 39)
- JMJD1C (jumonji domain containing 1C)
- HIVEP2 (HIVEP zinc finger 2)
- DST (dystonin)
- PTPN12 (protein tyrosine phosphatase non-receptor type 12)
- ESYT2 (extended synaptotagmin 2)
- JARID2 (jumonji and AT-rich interaction domain containing 2)
- FLNB (filamin B)
- MYH9 (myosin heavy chain 9)
- SRGAP1 (SLIT-ROBO Rho GTPase activating protein 1)
- NPAS2 (neuronal PAS domain protein 2)
- PRELID2 (PRELI domain containing 2)
- CD109 (CD109 molecule)
- OGA (O-GlcNAcase)
- FHIP1A (FHF complex subunit HOOK interacting protein 1A)
- ATP13A3 (ATPase 13A3)
- MACF1 (microtubule actin crosslinking factor 1)
- SMAD3 (SMAD family member 3)
- SLC5A3 (solute carrier family 5 member 3)
- ANKRD11 (ankyrin repeat domain 11)
- LHFPL2 (LHFPL tetraspan subfamily member 2)
- SPAG9 (sperm associated antigen 9)
- TAS2R14 (taste 2 receptor member 14)
- PIAS2 (protein inhibitor of activated STAT 2)
- SETD5 (SET domain containing 5)
- LOX (lysyl oxidase)
- MAP4K4 (mitogen-activated protein kinase kinase kinase kinase 4)
- DLG1 (discs large MAGUK scaffold protein 1)
- HSP90AB1 (heat shock protein 90 alpha family class B member 1)
- ATXN1 (ataxin 1)
- DYNC1H1 (dynein cytoplasmic 1 heavy chain 1)
- MTSS1 (MTSS I-BAR domain containing 1)
- COPA (coat protein complex I subunit alpha)
- RBPJ (recombination signal binding protein for immunoglobulin kappa J region)
- RAB1A (RAB1A, member RAS oncogene family)
- P4HB (prolyl 4-hydroxylase subunit beta)
- TTC3 (tetratricopeptide repeat domain 3)
- WAC (WW domain containing adaptor with coiled-coil)
- FNIP1 (folliculin interacting protein 1)
- NGLY1 (N-glycanase 1)
- RUNX2 (RUNX family transcription factor 2)
- APBB2 (amyloid beta precursor protein binding family B member 2)
- PDK3 (pyruvate dehydrogenase kinase 3)
- VEGFA (vascular endothelial growth factor A)
- PARP8 (poly(ADP-ribose) polymerase family member 8)
- ZEB2 (zinc finger E-box binding homeobox 2)
- DOCK5 (dedicator of cytokinesis 5)
- SEC31A (SEC31 homolog A, COPII component)
- KANSL1 (KAT8 regulatory NSL complex subunit 1)
- ARHGAP5 (Rho GTPase activating protein 5)
- PCBP2 (poly(rC) binding protein 2)
- MYO1B (myosin IB)
- HDAC9 (histone deacetylase 9)
- PDLIM5 (PDZ and LIM domain 5)
- SUCO (SUN domain containing ossification factor)
- NR3C1 (nuclear receptor subfamily 3 group C member 1)
- STRN3 (striatin 3)
- NBAS (NBAS subunit of NRZ tethering complex)
- ZFAND3 (zinc finger AN1-type containing 3)
- NF1 (neurofibromin 1)
- LPP (LIM domain containing preferred translocation partner in lipoma)
- IQGAP1 (IQ motif containing GTPase activating protein 1)
- NHS (NHS actin remodeling regulator)
- NEDD4L (NEDD4 like E3 ubiquitin protein ligase)
- HERC4 (HECT and RLD domain containing E3 ubiquitin protein ligase 4)

Decreased expression (100):
GAPDH, TMSB10, MT2A, VIM, FTL, RPLP1, HSP90B1, RPL35A, RPS19, NAMPT, PTMA, COXFA4L3, CXCL8, RPL32, RPL23, HIF1A, RPLP2, B2M, IER3, RPL34, RPS29, RPS21, EIF1, RPL36, RPS24,
RPL31, HSPA5, RPS8, RPL12, RPS6, TPT1, RPS13, RPL28, RPL17-C18orf32, SLC38A1, RPL37A, S100A10, RPLP0, RPL19, RPS3, RPL37, RPS16, RPS25, MARCKS, RPL11, RPS12, RPS23, RPL5, S100A9, RPL9,
YBX3, HLA-B, IFITM3, RPS5, RACK1, RPL38, RPS11, PNRC1, VDAC1, IFI6, GSTP1, TM4SF1, ATP5MC2, RPL18, TIMP1, SEC61G, HAS2, RPS27, EGR1, BASP1, EIF5B, RPL7A, LGALS1, ENO1, ACTG1,
RPS15, HSP90AA1, RPL30, ATP5F1E, RPL8, RPS10, COX4I1, RPL15, SRGN, S100A6, RPL35, HMGA1, RPS14, PTP4A2, TXNRD1, PKM, RPL26, RPL27A, RPS20, PFN1, UBA52, CD44, SERPINE1, MT1X, RPL13A
